Gene list: CRCGN017_MCF10A.TP53.M_24H:K18
Species: Homo sapiens
Database: Harmonizome dataset Carcinogenome Chemical Perturbation Carcinogenicity Signatures
Description: 2-aminoanthracene 11.26 um perturbation at 24 h in MCF10A.TP53.M (Carcinogenome)
Set type: small molecule perturbation
Association: gene-small molecule perturbation associations by differential expression of gene following small molecule perturbation
Measurement: gene expression by L1000 assay

Increased expression (273):
PEX11A EDEM1 ABCC5 SSBP2 NANOS3 AGR2 PROS1 EGF PKIG INTS3 CXCL2 SIRPG CLDN8 GATA3 PRKAA2 PHEX ALX1 PTGS2 RNASEL CD2 PRDM13 PVRIG ITPR1 COL4A5 SLC30A10
SRD5A3 PIGR PARP3 ST8SIA4 ZNF571 NT5DC2 BMPR1B TRIL BCAS4 ACADSB FAM184A DENND2D CSN1S1 IL2RB VPS45 SETMAR TNFSF10 ING4 FCGBP ADH1C ANKRD36C UGT2B17 MANEA HTR6 ELF5
BCL9 BEX3 CROT IKBKE ZNF862 SH3GLB2 ADH7 AGA GRAP2 PACSIN3 TMEM161A CFAP44 ECI2 GIMAP4 GALK1 ATP12A NR0B1 MOSPD3 FMO5 LAG3 CYP4F3 HPGD KCNMB1 SOSTDC1 MAST2
GZMA LGSN NIPSNAP1 WDR70 TTC33 SPAG7 CFHR3 PSMD10 EGR1 PTPRJ RAB3D PGLYRP4 DGCR6L CPT1B NAIP ZFP37 PSTPIP1 ADAMTS9 SSX4B RSRC1 ZNF133 TP53AIP1 CYP24A1 PTGDR DCP1A
FIS1 CD226 ZNF518A ADAMDEC1 NKX2-5 EHF CDK20 ZKSCAN2 CMTR1 AMDHD2 NFIX LAIR2 KPTN ZNF260 ODAM VPS50 CYP2A13 NEIL1 AGPAT3 SSX2 UBASH3A SYT2 HMGCS2 MKS1 CNTNAP2
NR2E1 STX8 TSPAN15 CYP4F11 PLA2G15 BTBD2 SLC25A10 PDLIM3 LRRC31 GADD45G AQP2 PECR CCR5 CT55 UGT2B15 HPGDS LGALS7B CD93 DUSP2 RAB26 CEL TGM5 ZNF559-ZNF177 LUZP4 NFIL3
MMP27 WNT3 ATP6V0E2 ABCB7 KRT2 ZAP70 KIT ATG7 PRR14L NDUFS4 ATG4A CD3E TSPAN9 ABCA6 MPIG6B KRT1 ONECUT2 PLA2G2D KCNJ2 ACSM1 PLXDC1 GPRIN2 APBB3 DRC4 TSKU
TLR7 IL10 CD33 SLC25A11 TLR1 PBXIP1 FGL2 MFSD6 STRA6 AUH ZNF692 MED24 ADGRL3 ZNF507 GIMAP6 AFF3 SLCO2B1 NOD1 ZFP2 MPV17L-BMERB1 MLST8 CCNO ZNF750 BAD DENND2B
DBNDD1 DSG1 DAPK2 PTPN20 SGSM3 SLC17A2 IGFBP2 ZNF280D NFIA ITGB8 ARHGAP24 LMO1 MXD3 HPSE2 ALDH3A1 TRIM49D2 RAB4B PALMD ELAPOR1 EZH2 POGZ PLCH1 PLS1 WNT4 NR3C2
FCER1A ARHGEF26 NUCB2 HOXB2 PCDHB6 DUSP14 BNIP3 XCL1 TXNRD2 TRMT2B KCNJ6 ABCB8 TLR6 RPL3L CHST10 CARD8 CYP2F1 LRBA DCC VGLL4 TAB1 SYMPK RFX2 GSTA4 MAGEA10
SRCAP CBX8 ELOVL2 DHPS EN2 WHRN PMF1-BGLAP CHL1 SLC39A2 PSD4 LGI2 VEGFD CD80 CCDC121 KIAA0232 NUMA1 TOMM22 SYTL2 HMG20B PRLR FRK PPFIA2 SCD5

Decreased expression (91):
- CHMP4B (charged multivesicular body protein 4B)
- UFM1 (ubiquitin fold modifier 1)
- NUP93 (nucleoporin 93)
- TNIP1 (TNFAIP3 interacting protein 1)
- WASHC4 (WASH complex subunit 4)
- MSMO1 (methylsterol monooxygenase 1)
- MSN (moesin)
- RPN1 (ribophorin I)
- EBNA1BP2 (EBNA1 binding protein 2)
- TIPARP (TCDD inducible poly(ADP-ribose) polymerase)
- TM9SF2 (transmembrane 9 superfamily member 2)
- PCBP1 (poly(rC) binding protein 1)
- KRT14 (keratin 14)
- YME1L1 (YME1 like 1 ATPase)
- ACAA1 (acetyl-CoA acyltransferase 1)
- NSDHL (NAD(P) dependent 3-beta-hydroxysteroid dehydrogenase NSDHL)
- G0S2 (G0/G1 switch 2)
- XPNPEP1 (X-prolyl aminopeptidase 1)
- MAPKAPK3 (MAPK activated protein kinase 3)
- THAP11 (THAP domain containing 11)
- BAG3 (BAG cochaperone 3)
- OSBPL8 (oxysterol binding protein like 8)
- HSPA1A (heat shock protein family A (Hsp70) member 1A)
- ADD3 (adducin 3)
- SMNDC1 (survival motor neuron domain containing 1)
- EXOSC8 (exosome component 8)
- IGF2BP2 (insulin like growth factor 2 mRNA binding protein 2)
- NGRN (neugrin, neurite outgrowth associated)
- RBM22 (RNA binding motif protein 22)
- DDX19B (DEAD-box helicase 19B)
- ISCU (iron-sulfur cluster assembly enzyme)
- IARS2 (isoleucyl-tRNA synthetase 2, mitochondrial)
- UCHL3 (ubiquitin C-terminal hydrolase L3)
- CORO1C (coronin 1C)
- DNAJA1 (DnaJ heat shock protein family (Hsp40) member A1)
- SEH1L (SEH1 like nucleoporin)
- ECHDC1 (ethylmalonyl-CoA decarboxylase 1)
- PABPC3 (poly(A) binding protein cytoplasmic 3)
- VPS28 (VPS28 subunit of ESCRT-I)
- UBQLN2 (ubiquilin 2)
- ATIC (5-aminoimidazole-4-carboxamide ribonucleotide formyltransferase/IMP cyclohydrolase)
- IGFBP7 (insulin like growth factor binding protein 7)
- AIMP2 (aminoacyl tRNA synthetase complex interacting multifunctional protein 2)
- AGO2 (argonaute RISC catalytic component 2)
- ERCC5 (ERCC excision repair 5, endonuclease)
- PROSER1 (proline and serine rich 1)
- SH3YL1 (SH3 and SYLF domain containing 1)
- IDI1 (isopentenyl-diphosphate delta isomerase 1)
- IER3 (immediate early response 3)
- PTX3 (pentraxin 3)
- PABPC4 (poly(A) binding protein cytoplasmic 4)
- POLR2K (RNA polymerase II, I and III subunit K)
- UPF2 (UPF2 regulator of nonsense mediated mRNA decay)
- SLC4A1AP (solute carrier family 4 member 1 adaptor protein)
- MPC1 (mitochondrial pyruvate carrier 1)
- CTSZ (cathepsin Z)
- DENND10 (DENN domain containing 10)
- UPP1 (uridine phosphorylase 1)
- MOK (MOK protein kinase)
- SLC10A3 (solute carrier family 10 member 3)
- LEPROTL1 (leptin receptor overlapping transcript like 1)
- FARP1 (FERM, ARH/RhoGEF and pleckstrin domain protein 1)
- TGDS (TDP-glucose 4,6-dehydratase)
- PTPN1 (protein tyrosine phosphatase non-receptor type 1)
- PLK3 (polo like kinase 3)
- ELAC2 (elaC ribonuclease Z 2)
- TBPL1 (TATA-box binding protein like 1)
- SSB (small RNA binding exonuclease protection factor La)
- PFKP (phosphofructokinase, platelet)
- MRPS31 (mitochondrial ribosomal protein S31)
- PSMC3IP (PSMC3 interacting protein)
- EXOSC10 (exosome component 10)
- BCAP31 (B cell receptor associated protein 31)
- WDR43 (WD repeat domain 43)
- NAA10 (N-alpha-acetyltransferase 10, NatA catalytic subunit)
- PRPF38B (pre-mRNA processing factor 38B)
- KIN (Kin17 DNA and RNA binding protein)
- PPRC1 (PPARG related coactivator 1)
- TRH (thyrotropin releasing hormone)
- HIF1A (hypoxia inducible factor 1 subunit alpha)
- MAP2K1 (mitogen-activated protein kinase kinase 1)
- MBD1 (methyl-CpG binding domain protein 1)
- TDG (thymine DNA glycosylase)
- KANSL2 (KAT8 regulatory NSL complex subunit 2)
- RHBDF2 (rhomboid 5 homolog 2)
- GPX7 (glutathione peroxidase 7)
- TIMCC (TIM double twin CX3C motif chaperone)
- GLIPR1 (GLI pathogenesis related 1)
- NUP58 (nucleoporin 58)
- PAK1IP1 (PAK1 interacting protein 1)
- TPP2 (tripeptidyl peptidase 2)
